Mitoxantrone (dihydrochloride)_RPMI-7951
Homo sapiens, Harmonizome dataset Tahoe Therapeutics Tahoe 100M Perturbation Atlas

Mitoxantrone (dihydrochloride) perturbation in RPMI-7951 cell line (Tahoe Therapeutics)

Set type: drug perturbation
Association: gene-drug perturbation associations by differential expression of gene following drug perturbation
Measurement: gene expression by RNA-seq

Increased expression (100):
- ABL2 (ABL proto-oncogene 2, non-receptor tyrosine kinase)
- ZBTB38 (zinc finger and BTB domain containing 38)
- PLOD2 (procollagen-lysine,2-oxoglutarate 5-dioxygenase 2)
- FN1 (fibronectin 1)
- RAB7A (RAB7A, member RAS oncogene family)
- SERPINE1 (serpin family E member 1)
- ELL2 (elongation factor for RNA polymerase II 2)
- ANKRD28 (ankyrin repeat domain 28)
- SMAD3 (SMAD family member 3)
- MYOF (myoferlin)
- HIVEP2 (HIVEP zinc finger 2)
- GBE1 (1,4-alpha-glucan branching enzyme 1)
- GLS2 (glutaminase 2)
- PARP14 (poly(ADP-ribose) polymerase family member 14)
- GOLGA4 (golgin A4)
- NPTN (neuroplastin)
- NCOA3 (nuclear receptor coactivator 3)
- ITGB1 (integrin subunit beta 1)
- NAV2 (neuron navigator 2)
- ANXA2 (annexin A2)
- ZSWIM6 (zinc finger SWIM-type containing 6)
- HMGA2 (high mobility group AT-hook 2)
- RBM39 (RNA binding motif protein 39)
- OGT (O-linked N-acetylglucosamine (GlcNAc) transferase)
- ANKRD11 (ankyrin repeat domain 11)
- DST (dystonin)
- KDM5B (lysine demethylase 5B)
- ZEB2 (zinc finger E-box binding homeobox 2)
- ESYT2 (extended synaptotagmin 2)
- COL4A1 (collagen type IV alpha 1 chain)
- MACF1 (microtubule actin crosslinking factor 1)
- OXSR1 (oxidative stress responsive kinase 1)
- DCBLD2 (discoidin, CUB and LCCL domain containing 2)
- PPP1R15A (protein phosphatase 1 regulatory subunit 15A)
- BTAF1 (B-TFIID TATA-box binding protein associated factor 1)
- MYH9 (myosin heavy chain 9)
- DSCAM (DS cell adhesion molecule)
- APP (amyloid beta precursor protein)
- BHLHE40 (basic helix-loop-helix family member e40)
- HIPK2 (homeodomain interacting protein kinase 2)
- PDLIM5 (PDZ and LIM domain 5)
- WAC (WW domain containing adaptor with coiled-coil)
- MBNL1 (muscleblind like splicing regulator 1)
- MMAB (metabolism of cobalamin associated B)
- TSC22D2 (TSC22 domain family member 2)
- NFAT5 (nuclear factor of activated T cells 5)
- PTPRG (protein tyrosine phosphatase receptor type G)
- PPME1 (protein phosphatase methylesterase 1)
- ITGA5 (integrin subunit alpha 5)
- TBC1D8 (TBC1 domain family member 8)
- FMNL2 (formin like 2)
- HSPA5 (heat shock protein family A (Hsp70) member 5)
- H1-0 (H1.0 linker histone)
- CDK13 (cyclin dependent kinase 13)
- EPB41L2 (erythrocyte membrane protein band 4.1 like 2)
- KLF7 (KLF transcription factor 7)
- RYBP (RING1 and YY1 binding protein)
- IFRD1 (interferon related developmental regulator 1)
- SLIT2 (slit guidance ligand 2)
- LUC7L3 (LUC7 like 3 pre-mRNA splicing factor)
- NRIP1 (nuclear receptor interacting protein 1)
- LHFPL2 (LHFPL tetraspan subfamily member 2)
- LRPPRC (leucine rich pentatricopeptide repeat containing)
- KPNA4 (karyopherin subunit alpha 4)
- BZW2 (basic leucine zipper and W2 domains 2)
- COL4A2 (collagen type IV alpha 2 chain)
- SPTBN1 (spectrin beta, non-erythrocytic 1)
- USP9X (ubiquitin specific peptidase 9 X-linked)
- SNAP25 (synaptosome associated protein 25)
- NFATC2 (nuclear factor of activated T cells 2)
- YWHAQ (tyrosine 3-monooxygenase/tryptophan 5-monooxygenase activation protein theta)
- CALD1 (caldesmon 1)
- FXR1 (FMR1 autosomal homolog 1)
- FAT1 (FAT atypical cadherin 1)
- XRCC5 (X-ray repair cross complementing 5)
- CD44 (CD44 molecule (IN blood group))
- RERE (arginine-glutamic acid dipeptide repeats)
- KDM3A (lysine demethylase 3A)
- ACTN1 (actinin alpha 1)
- EPS8 (EGFR pathway substrate 8, signaling adaptor)
- AFF4 (ALF transcription elongation factor 4)
- FNIP1 (folliculin interacting protein 1)
- TRIP12 (thyroid hormone receptor interactor 12)
- IGF2R (insulin like growth factor 2 receptor)
- REV3L (REV3 like, DNA directed polymerase zeta catalytic subunit)
- TRIO (trio Rho guanine nucleotide exchange factor)
- DIDO1 (death inducer-obliterator 1)
- PICALM (phosphatidylinositol binding clathrin assembly protein)
- DYNC1H1 (dynein cytoplasmic 1 heavy chain 1)
- TEX10 (testis expressed 10)
- CD109 (CD109 molecule)
- ACTN4 (actinin alpha 4)
- HUWE1 (HECT, UBA and WWE domain containing E3 ubiquitin protein ligase 1)
- HNRNPA2B1 (heterogeneous nuclear ribonucleoprotein A2/B1)
- JUN (Jun proto-oncogene, AP-1 transcription factor subunit)
- MXI1 (MAX interactor 1, dimerization protein)
- ERBIN (erbb2 interacting protein)
- ARIH1 (ariadne RBR E3 ubiquitin protein ligase 1)
- BDP1 (BDP1 general transcription factor IIIB subunit)
- RUNX1 (RUNX family transcription factor 1)

Decreased expression (100):
SPARC, HLA-B, TIMP3, B2M, VIM, TMSB10, COL1A2, IFI6, CXCL8, NDRG1, PSD3, FTL, IL1B, TGFBI, MT2A, HLA-C, APCDD1L, TPT1, FRMD4A, CDH13, INHBA, STAT1, POTEF, ITPR1, IGFBP3,
HLA-A, HM13, COL1A1, RPL37A, RPLP1, ZBTB20, RPL23, RBMS3, YWHAB, PHLDA1, PDIA3, SIPA1L3, EGR1, ZNF395, EML5, MAML3, VEGFA, RPS17, STC1, COL6A1, RPS13, RPS6, RPL34, EIF2AK2, IFI16,
IQCJ-SCHIP1, RPS12, ANKRD12, PDE4D, ZMYND8, GAPDH, LGALS1, RPL36, RPS25, TIMP1, S100A6, RTN4, MARCKS, IGFBP5, PLOD1, HELZ2, POU2F2, AGAP1, TENT5A, TFPI2, TMEM158, RPS8, ADAM12, NRP1, RPS21,
CDCP1, ISG15, RPL35A, CEMIP, IFITM3, PLEKHA4, RPL31, ITCH, COL5A1, RPS23, RPLP0, CLMP, ZFP36L1, EGFR, MMP12, LPAR1, PAG1, ITGA1, SERF2, RPS16, ACTG1, RPL9, TAX1BP1, PTPRF, RPL26
